Gene set: BRD-K67868012_PI-103_MCF10A_24_h_3.33_um
Species: Homo sapiens
Database: Harmonizome dataset LINCS L1000 CMAP Signatures of Differentially Expressed Genes for Small Molecules
Set type: small molecule perturbation
Association: gene-small molecule associations by differential expression of gene following small molecule perturbation
Measurement: gene expression by L1000 assay

Increased expression (162):
CTSD, TUBB2B, TPP1, IGBP1, IDUA, MAN2B1, P4HTM, MME, SH3BGRL, ITGA3, CPD, CHI3L1, DIAPH2, PSAP, GALC, YPEL5, ERBB2, TLE5, PAPSS2, NOL3, SPATA20, ATRX, GSN, POLD4, WIPI1,
MET, SNCA, HBP1, GSTZ1, EGFR, TSC22D1, ADIRF, TERT, PINK1, NDRG1, RRAS, PIK3IP1, OSMR, CDK19, ORAI3, DCN, MTSS1, H2AC6, GPX3, TIMP2, MUC1, CIRBP, SQSTM1, GM2A, H2AC25,
TXNIP, GPX4, IFI6, AMIGO2, AKR1C1, KLHL24, FOLR1, TSC22D3, MYO6, ITGB5, RABAC1, IRS2, AKR1C2, LEPR, KDM5B, DSP, FAM114A1, LXN, PNPLA2, NOP53, H2BC5, RNF103, PTK2B, VAT1, FKBP1B,
GUSBP3, OSBPL10, AHNAK2, CAMLG, BEX3, TNS3, HLA-DQA1, LDOC1, TCEAL4, DHRS3, TGM2, ABCC3, LAMB3, SULF1, CFB, DEPP1, SOD2, SOX4, CDC42BPA, GAA, EFNA1, PLXNB2, EPAS1, RETREG1, PDZD2,
PNRC1, CYFIP2, CXCR4, JUP, CDIPT, TP53I3, PAM, PDCD4, SPINT1, DNAJB2, TFPI, TM4SF1, FAXDC2, MSLN, CBLB, MXRA7, ATP8B1, NBR1, SOS2, SEL1L3, HMGCL, ABCA1, BTG1, CD55, TMEM59,
CTSA, LAMP2, SPOCK1, BCL6, TUBA1A, LTBP3, OPTN, KDM3A, BNIP3L, TFPI2, ITPR3, SYT17, ST6GALNAC2, CALCOCO1, GRB10, AGR2, ATP9A, ZNF160, SLC38A2, ITGB4, PTPRE, CREBL2, F2R, LAMC2, 1060P11.3,
GRN, CCNG2, LGALS3, PLD3, WDTC1, SAT1, LOX, BASP1, RPS27L, PPL, PRAF2, C1RL

Decreased expression (164):
ANP32E APOBEC3B APP AQP3 ASF1B ATAD2 ATP1B1 AURKA AURKB BAG2 BIRC5 BRCA1 C1QBP CACYBP CCNA2 CCNB1 CCNE2 CCNF CCT2 CCT5 CDC20 CDC25A CDC42 CDC45 CDC6
CDK1 CDK2 CENPN CENPU CEP55 COPS3 CSE1L CTPS1 DBF4 DDX10 DDX39A DONSON DSCC1 DTL EDNRB EFHD1 EMG1 EXO1 EZH2 FANCI FEN1 FGFR3 FOSL1 FOXM1 GABBR2
GAL GALNT3 GINS1 GINS2 GLIPR1 GTSE1 H4C3 HACD3 HAT1 HJURP HMGB2 HMGCS1 HNRNPAB ILF2 KIF18B KIF20A LBR LIG1 LMNB1 LTF MAD2L1 MCAM MCM10 MCM4 MCM5
MCM6 MCM7 MELK MIS18A MKI67 MOCS2 MSX1 MYBL2 NAV3 NCAPG NCAPG2 NEIL3 NEMP1 NOLC1 NOP56 NPY NRG1 NUDT15 NUSAP1 PARP2 PBK PDSS1 PFAS PHGDH PLK1
PNP POLA2 POLR3G POLR3K POP5 PRC1 PSAT1 PSMC3IP PSMD1 PTGES3 RACGAP1 RAD51 RAD54L RFC2 RFC3 RFC4 RFC5 RFWD3 RPA2 RRM1 RRM2 SCGB1D2 SCGB2A1 SCGB2A2 SCML1
SDF2L1 SERINC5 SHCBP1 SKP2 SLC25A46 SMC1A SNAP25 SPC25 SPDL1 SRM SRSF3 SRSF7 STOML2 SUB1 SUPT16H SUV39H1 TACC3 TFAM TFDP1 TIMELESS TIPIN TMEM97 TMPO TMX2 TPX2
TRA2B TRIP13 TYMS UBE2S UBR7 UCHL5 UCK2 USP1 VDAC3 VRK1 VSNL1 YES1 ZWILCH ZWINT
